AA-81-CY65_0.01uM
Homo sapiens, Harmonizome dataset NIBR DRUG-seq U2OS MoA Box Gene Expression Profiles

Dose=0.01uM, N-Methyl-beta-carboline-3-carboxamide, GABA(A) BZ Site Receptor Inverse Agonists targeting GABRA1, GABRA2, GABRA3, GABRG2, GABRA5, GABRA4, GABRA6, GABRG1, GABRG3 (Novartis, 4375)

Link: https://pubchem.ncbi.nlm.nih.gov/compound/4375
Set type: drug perturbation
Association: gene-drug perturbation associations by differential expression of gene following drug perturbation
Measurement: gene expression by RNA-seq

Increased expression (14):
RPL31, FKBP1A, CIB1, RPL11, RPL37, TUBA1B, SF3B6, COX7C, NAA10, VAPA, MYL6, CDC20, ECI2, PPDPF

Decreased expression (7):
NLRP4, IST1, TM9SF3, ROCK2, C6orf89, SMURF2, GLYAT
